# Radotinib_NCI-H460

Organism: Homo sapiens
Source: Harmonizome dataset Tahoe Therapeutics Tahoe 100M Perturbation Atlas
Set type: drug perturbation
Association: gene-drug perturbation associations by differential expression of gene following drug perturbation
Measurement: gene expression by RNA-seq

Radotinib perturbation in NCI-H460 cell line (Tahoe Therapeutics)

Increased expression (100):
HSP90AA1, RAD51B, ADARB2, POTEF, PDLIM5, MSN, DPP10, ATP2B1, PRKN, SMOC1, IMMP2L, MCL1, LAMA5, PKM, AKAP13, PHLDA1, GBE1, SRRM2, NCOR2, EXT1, MAML3, ENO2, RAPH1, AUTS2, AKAP12,
DOCK5, NALF1, PTPN12, DST, SLCO4A1, TNFAIP3, KCNMA1, NIPA1, FTH1, CITED2, RPS4X, NRXN3, LSAMP, THSD4, LINGO2, ITPK1, ZNF638, VEGFA, WWOX, EPC2, SH2D2A, ZFYVE16, TUBA1B, OBSCN, FBXL7,
ADGRG1, CD109, HIVEP2, HSPA8, MEF2A, TRAPPC9, EGFR, C1D, DNER, VPS13C, AADAC, CHD1, SOX9, ATRX, RANBP17, SLC9A2, CYB5R3, BMP6, ZBTB20, FNIP1, MYADM, EIF5, ZMIZ1, SHC1, PRKAA2,
RBM3, N4BP2L2, RPL21, KDM6B, PCBP2, RNF213, FRY, ZFP36L1, INTS6, HDAC9, PTEN, ATXN1, IGF2, NOL3, SDCCAG8, RPL9, MAGI2, MAPK1IP1L, NRDC, LOC102724023, SCAPER, CLMN, ITGA2, LGALS3, PHLDB2

Decreased expression (100):
HSPA5 GAPDH HSP90B1 CDH11 FN1 NAMPT PTMA CANX TM4SF1 PDE4D TFPI2 ELL2 TMSB10 CXCL8 TRIO RPLP1 ZC3HAV1 CYP1B1 SPAG9 FTL NAP1L1 EFNA5 TXNRD1 OGA SCD
CRIM1 EIF1 PGK1 COL8A1 BZW1 RPL23 RPL12 RPS24 RGS2 LIMCH1 TGFBI NCOA7 MYOF RBM39 RPL19 SPOCK1 NEK7 TAF1D ERO1A KDM3A RASSF8 PRRC2C SOD2 SPTBN1 PLEKHA5
GOLGA4 RTN4 ARID4B HSP90AB1 AHNAK GNAS ASH1L SLC7A11 RPL26 TBXT BASP1 GARS1 PHF20 LMAN1 YWHAE HNRNPU GDA RPL35 IGF1R RAB1A SRGN RPS27A LAMA1 HSPD1 WDR45B
TPT1 NT5C2 NUFIP2 CSGALNACT1 USP3 PBX1 PDIA4 RPL31 RPS19 ABL2 RPLP0 BIRC6 RPL13A NPM1 MDM2 S100A10 PDIA6 DGKD FNDC3A PDE10A RPS27 SRPK2 MARCHF6 MKLN1 KYNU
